Gene set: dexamethasone DB01234 human GSE34313 sample 2714
Species: Homo sapiens
Database: Enrichr library Drug Perturbations from GEO
Study: GSE34313
Set type: genes differentially expressed after treatment with a drug or compound
Resource: http://www.ncbi.nlm.nih.gov/geo/

Up-regulated or higher (303):
ABHD12, ABLIM3, ABTB2, ACSS1, ACVRL1, ADRA1B, AFAP1L1, AKAP13, ALCAM, ALOX15B, ALOX5AP, AMER1, AMPH, ANKRD1, ANKRD34B, ANKS1A, APCDD1, AR, ARHGEF26, ARL4A, ARMC8, ARRB1, ARRDC2, ASB13, ATP1A1,
ATP1A3, ATP1A4, AXIN2, B3GNT2, B3GNT5, BCL2L1, BMP4, BNC2, BTG2, C1QTNF1, CARMIL1, CBFA2T3, CBLC, CCDC126, CCK, CCN4, CDC37L1, CDC42EP3, CDH15, CDKL1, CDKN1C, CDR2L, CEBPD, CIART, CILP,
CITED2, CNKSR3, CORO6, CPM, CRISPLD2, CRYAB, CTDSPL, CYRIA, DCUN1D3, DENND2B, DEPP1, DES, DIXDC1, DLK2, DLX5, DPF1, DUSP1, EEF2K, EEPD1, EID3, ELF1, ERRFI1, EVA1C, F3, FAM107A,
FAM180A, FAM199X, FBXL13, FBXO32, FGD4, FHDC1, FKBP5, FLVCR2, FOS, FOXO1, FOXO3, FRAT2, FUT4, FZD1, FZD5, GAB3, GADD45B, GAS1, GASK1A, GCNT1, GLDN, GLRX, GLUL, GPSM2, GPX3,
GSC, HEY1, HEYL, HIP1R, HLA-DPA1, HLA-DPB1, HS3ST1, HS6ST1, HSD11B1, HSPB3, ID1, IFI44L, IFITM10, IFNGR1, IGFBP2, IL16, IL22RA1, IMPA2, INSYN2A, IP6K3, IQCF3, IRAK3, IRS2, ITGA5, ITPKA,
JADE2, KANK1, KCNB1, KCNE4, KCNK6, KCTD12, KDF1, KIAA0485, KIF13B, KIT, KLF15, KLF4, KLF9, LEP, LHX4, LINC00475, LINC00545, LINC00597, LINC00968, LINC01554, LOC100126784, LOC100506725, LOC100507131, LONRF1, LRATD1,
LRRC1, MAOA, MEDAG, MFSD2A, MIR29B2CHG, MLLT3, MMP15, MN1, MND1, MOCS1, MPP3, MRTFA, MT1A, MT1B, MT1E, MT1G, MT1H, MT1JP, MT1L, MT1M, MT1X, MTERF2, MTSS1, NAGS, NAPEPLD,
NEDD4, NET1, NEURL1B, NFKBIA, NKD2, NOL3, NRTN, NT5DC3, NXPH3, OGFRL1, OSBPL6, OSR1, OTULINL, OXCT2, PACSIN2, PASD1, PCSK5, PDK4, PDZD2, PER1, PGAP4, PGM2L1, PIK3C2B, PIK3R1, PIK3R3,
PIM2, PIWIL4, PKDCC, PLAG1, PLEKHA7, PLEKHF2, PLEKHG1, PLEKHG2, PLEKHO2, PLIN2, PLXNA2, PMAIP1, PNMT, POLR3C, POMGNT2, PPM1L, PRICKLE2, PRKX, PROSER2, PRRG4, PSRC1, PTGER2, PTPN1, RARB, RASD1,
RASL11A, RASL11B, RASSF4, REV3L, RGCC, RHEBL1, RHOU, RNF144B, RRAD, RTL3, RTN4RL1, S1PR1, SACK1D, SAMHD1, SAP30, SCN7A, SEC14L1, SESN1, SFXN5, SH3PXD2B, SH3RF3-AS1, SH3TC1, SHC4, SHROOM3, SIK2,
SLAMF8, SLC16A12, SLC19A2, SLC46A3, SLC4A8, SLC7A8, SLCO4A1, SMIM3, SNAI2, SOCS1, SP110, SPARCL1, SPRY1, SRSF12, ST3GAL1, STC2, STOM, SYNM, SYNPO2, TACC1, TACC3, TENT5B, TET2, TGFBR3, TIPARP,
TIPE3, TMEM131L, TMEM150A, TMEM164, TMEM204, TMEM64, TMT1A, TOP1, TOP1P2, TP53INP1, TRABD2B, TSC22D3, TTC39B, TXNIP, USP53, USPL1, WDR91, XIRP1, YPEL2, ZBTB16, ZDHHC8BP, ZFHX3, ZFP36, ZFP36L2, ZNF189,
ZNF22, ZNF438, ZNF622

Down-regulated or lower (297):
ACKR4, ADRA2A, ALKAL1, APOLD1, AQP11, AQP3, ARHGEF2, ARID3B, ARID5A, ARL4C, ASB2, ASPNAT, ATF3, ATP13A3, ATP6V1G3, BACH1, BAMBI, BCL3, BDKRB1, BDKRB2, BHLHE40, BIRC3, BLID, BMF, BMP2,
BNC1, C11orf96, C3orf52, CABLES1, CASC15, CBLB, CCDC71L, CCL2, CCL7, CD200, CD274, CD83, CDH2, CDK17, CDKN2B, CEP170, CH25H, CHST15, CLCF1, CLDN14, CLDN4, CNIH3, CNNM4, CPEB4, CSF2,
CSGALNACT2, CTTNBP2, CXCL1, CXCL12, CXCL8, CYP1B1, CYP24A1, CYTOR, DAAM1, DAPL1, DDIT3, DDIT4L, DGKI, DMAP1, DNMBP, DOT1L, DPF3, DRAM1, DUSP10, DUSP6, E2F7, EBF3, EDN1, EFR3B, EGR1,
EGR2, EGR3, EGR4, ENC1, ENTPD7, EPHA2, EPO, ESM1, EVA1A, EXTL1, FAM216A, FASLG, FCRL1, FGF2, FGF5, FGF7, FGF7P3, FOSB, FOSL1, FOXP1, FRMD5, FRMD6, FST, FUT8-AS1, GABRE,
GATA6, GATA6-AS1, GDF15, GEM, GPAT3, GRK4, GZMK, HAS2, HBA1, HBA2, HBEGF, HES1, HIVEP1, HK2, HMOX1, HOMER1, HOXA3, HS3ST3A1, HSPB8, HTR2A, ICAM1, ID4, IER2, IER3, IFNE,
IL11, IL12A, IL1B, IL33, IL6, INHBA, IRF1, ITGA2, ITPRIP, JUN, JUNB, KCNF1, KCNJ15, KCNJ2, KCNN4, KCTD11, KDM6B, KLF10, KRT18, KRT18P55, KRT34, KRTAP1-1, KRTAP1-5, KRTAP2-3, KRTAP4-12,
LAMC2, LCE2C, LIF, LIMS3, LINC00113, LINC00161, LINC01013, LINC01106, LMO4, LRRC32, LRRC38, LRRC8C, MAGI1, MAMLD1, MAP2K3, MEX3B, MIR100HG, MIR503HG, MSC, MSX1, MYCT1, MYLIP, MYO5B, MYO7A, NAV3,
NCF2, NFATC1, NFKBIE, NFKBIZ, NGF, NPPB, NR0B1, NR3C1, NR3C2, NR4A3, NRG1, OLFM2, PAQR9, PAWR, PELI1, PHLDB3, PIM1, PITX2, PLAU, PLAUR, PLEK2, PLK2, PLK3, PNP, PNPLA3,
PODXL, POU2F2, PPP1R15A, PPP1R3C, PRAG1, PRDM1, PRICKLE1, PRPS1, PSTPIP2, PTGS2, PTHLH, PTPRB, PTPRR, RAB30, RAB33A, RAB9B, RAMP2, RBM24, RCAN1, RELB, RELT, RGMB, RGS16, RGS4, RHOJ,
RND2, RND3, RPRML, RUNX1-IT1, S1PR5, SAMD11, SAMD3, SERPINB2, SERTAD1, SERTAD2, SERTAD4, SERTAD4BP, SESN2, SH3BP5L, SH3RF1, SLC16A6, SLC4A7, SMAD3, SMOX, SMURF2, SNAI3, SNX22, SNX9, SOCS2, SOCS3,
SOCS5, SOCS6, SOST, SOX4, SOX9, SPDL1, SPP1, SPRY2, STAM, STARD13, STK38L, SYNJ2, SYT16, TACSTD2, TAGLN3, TAS2R20, TBX3, TCF7, THBD, THEMIS2, TLR4, TMC7, TMED10, TMEM217, TMEM88,
TNFAIP3, TNFAIP6, TNFSF4, TRAF1, TRIB1, TRIB2, TRIB3, TRIM60, TRPC4, TSHZ3, TSLP, TSPAN19, TUFT1, USP44, UTP25, VDR, VEGFA, VEGFC, ZNF175, ZNF624, ZNF672, ZNF674-AS1
